# LJP006 HEPG2 24H-ZSTK-474-3.33

Organism: Homo sapiens
Source: Enrichr library LINCS L1000 Chem Pert
Set type: genes differentially expressed after treatment with a drug or compound
Resource: https://clue.io/

Up-regulated or higher (43):
- AQP3 (aquaporin 3 (Gill blood group))
- ATF4 (activating transcription factor 4)
- ATP9A (ATPase phospholipid transporting 9A)
- BDH1 (3-hydroxybutyrate dehydrogenase 1)
- CEACAM1 (CEA cell adhesion molecule 1)
- CEACAM6 (CEA cell adhesion molecule 6)
- CST1 (cystatin SN)
- CST4 (cystatin S)
- DEPP1 (DEPP autophagy regulator 1)
- DUSP6 (dual specificity phosphatase 6)
- ERBB3 (erb-b2 receptor tyrosine kinase 3)
- FOLH1 (folate hydrolase 1)
- FOLH1B (folate hydrolase 1B (pseudogene))
- GSN (gelsolin)
- H1-0 (H1.0 linker histone)
- ITGA6 (integrin subunit alpha 6)
- ITPR3 (inositol 1,4,5-trisphosphate receptor type 3)
- LDOC1 (LDOC1 regulator of NFKB signaling)
- LGALS8 (galectin 8)
- LPAR2 (lysophosphatidic acid receptor 2)
- LPP (LIM domain containing preferred translocation partner in lipoma)
- MAFF (MAF bZIP transcription factor F)
- MTUS1 (microtubule associated scaffold protein 1)
- MVP (major vault protein)
- PDLIM5 (PDZ and LIM domain 5)
- PFKL (phosphofructokinase, liver type)
- PROM1 (prominin 1)
- REG1A (regenerating family member 1 alpha)
- RETREG1 (reticulophagy regulator 1)
- SH3BGRL (SH3 domain binding glutamate rich protein like)
- SLC1A1 (solute carrier family 1 member 1)
- STC1 (stanniocalcin 1)
- STK39 (serine/threonine kinase 39)
- SYT1 (synaptotagmin 1)
- TFF3 (trefoil factor 3)
- TFPI (tissue factor pathway inhibitor)
- TGFBR2 (transforming growth factor beta receptor 2)
- TIMP3 (TIMP metallopeptidase inhibitor 3)
- TNFSF10 (TNF superfamily member 10)
- TNS3 (tensin 3)
- TRPM4 (transient receptor potential cation channel subfamily M member 4)
- TWF2 (twinfilin actin binding protein 2)
- WFDC2 (WAP four-disulfide core domain 2)

Down-regulated or lower (42):
- ANXA1 (annexin A1)
- ATP6V1D (ATPase H+ transporting V1 subunit D)
- AURKA (aurora kinase A)
- BCAT1 (branched chain amino acid transaminase 1)
- CA2 (carbonic anhydrase 2)
- CADM1 (cell adhesion molecule 1)
- CCNA2 (cyclin A2)
- CCNB1 (cyclin B1)
- CDH2 (cadherin 2)
- CDKN1B (cyclin dependent kinase inhibitor 1B)
- CEP15 (centrosomal protein 15)
- COL1A2 (collagen type I alpha 2 chain)
- COL3A1 (collagen type III alpha 1 chain)
- DBF4 (DBF4-CDC7 kinase regulatory subunit)
- DCN (decorin)
- DDIT4 (DNA damage inducible transcript 4)
- DHRS2 (dehydrogenase/reductase 2)
- DLGAP5 (DLG associated protein 5)
- DSCC1 (DNA replication and sister chromatid cohesion 1)
- FEN1 (flap structure-specific endonuclease 1)
- GAL (galanin and GMAP prepropeptide)
- GINS2 (GINS complex subunit 2)
- GJA1 (gap junction protein alpha 1)
- GRB7 (growth factor receptor bound protein 7)
- HILPDA (hypoxia inducible lipid droplet associated)
- ID1 (inhibitor of DNA binding 1)
- ID4 (inhibitor of DNA binding 4)
- JPT1 (Jupiter microtubule associated homolog 1)
- LMNB1 (lamin B1)
- LUM (lumican)
- MFAP5 (microfibril associated protein 5)
- OIP5 (Opa interacting protein 5)
- PKIA (cAMP-dependent protein kinase inhibitor alpha)
- POSTN (periostin)
- PPP1R3C (protein phosphatase 1 regulatory subunit 3C)
- S100A10 (S100 calcium binding protein A10)
- SLC38A1 (solute carrier family 38 member 1)
- SQLE (squalene epoxidase)
- TNFAIP8 (TNF alpha induced protein 8)
- TRIP13 (thyroid hormone receptor interactor 13)
- UBE2C (ubiquitin conjugating enzyme E2 C)
- UCHL1 (ubiquitin C-terminal hydrolase L1)
